Gene set: I-303059
Species: Homo sapiens
Database: Enrichr library LINCS L1000 Chem Pert Consensus Sigs
Set type: genes differentially expressed after treatment with a drug or compound
Resource: https://maayanlab.cloud/sigcom-lincs/#/Download

Up-regulated or higher (242):
GAL, ARPC5L, IL1R1, PRPF4, GDF3, GALNT6, ATP6V1D, EGR2, NOL3, ELOVL6, ECHDC3, IGFBP6, MYO1D, ASS1, SRPX, PTPRE, PTK6, HLA-C, ARMCX2, GEM, COXFA4, FBXO21, MOXD1, ZDHHC13, DUSP7,
SLC47A1, PYCARD, PRUNE2, ZNF721, ELK3, FHOD3, PSPC1, LRIG1, WDR45B, ZNF623, MGLL, CRABP2, TFPI2, MN1, L1TD1, UBE2G1, MMP3, CRYBG1, ACAT2, SMARCA1, EPN2, EFS, SPINK5, DACH1, HOPX,
CPE, SERPINE2, IFRD2, PBX3, TSPAN15, RBPMS, SCUBE2, RPS4Y1, TXNDC9, PLEKHM1, PTP4A3, DLK1, ZNF217, GREM1, NEFH, UROD, FLG, CSF2RB, MAP2K4, ADGRL2, WDR26, ZFHX4, BPHL, MGAT2, MAF,
ENPP1, SUPV3L1, TYRP1, LST1, TFAP2C, FNBP1, BEX4, ESR1, DPP4, MYH11, PIP4K2A, CASP10, ANK2, GPX3, CRCT1, EDRF1, BNC2, FBXW12, RYBP, PON3, PUF60, FRZB, FST, DSG1, PDZD2,
IL1B, CXCL6, MAN2A1, ENDOU, JMJD6, ZNF185, MXRA7, JCHAIN, NDFIP1, THBS4, CLIC2, WIPI1, PIK3CD, MTF2, NSDHL, CALML5, PPIB, ADGRG6, CALML3, DEGS1, ZNF750, AK4, POLG2, HLA-DQB1, BCHE,
ADO, PDLIM4, COL16A1, FGFBP1, HOXD1, POU5F1B, CITED1, AMACR, RNF167, HSPA13, GUCY1A1, PDZK1IP1, CTBP2, RAB38, SHB, NANOG, DNMT3B, NAV2, ALDH8A1, EML1, FKBP11, NSMAF, BEX3, MAP7, ARMCX1,
KCTD5, GATM, AQP3, MINPP1, POLR1B, ZMYM2, CRABP1, IFI16, SHMT1, PLN, GAS2, STK10, LCE2B, RGS1, CDH1, LPCAT1, TAC1, NCOA2, CXCL14, PSMD5, EMP3, SEMA4C, RAB4A, TOR1A, ELN,
DHCR24, MFAP4, ARG2, DCPH1, UBR7, ZNF160, RGS17, KRT1, CALCA, CAPN6, COL14A1, CDCA4, HAUS2, CXCL12, SPINK2, FN3KRP, ORC1, FRMD4B, AHNAK2, BAX, TMEM87A, RET, SLURP1, HLA-B, DCLK1,
DUT, CAVIN1, SYNJ2, NUP43, DPYSL3, PCP4, AZGP1, DSC1, EPHA3, BHMT2, MSMO1, THNSL2, CCND2, KRT2, ISOC1, NFKB2, PRR11, SALL2, LYPD3, ATP6V1G1, CBFB, TXN, TUBB2A, HLA-F, HLA-DPA1,
FABP5, GREB1, CORO1A, CD52, FUT8, TTC39A, NVL, MBP, ZBTB20, THAP11, PPL, SYNJ2BP, RPS17, KLK12, FCER1A, TNS1, COL9A2

Down-regulated or lower (249):
ABCG2 ADA ADAM10 ADM AIM2 AKAP9 AKR1C3 ALDH1A1 ALDH1A2 ANXA3 ANXA4 AOC1 APBA2 APLP2 APOBEC3B AQP4 ARL14 ASAP2 ATF3 BCL3 BEX1 BPI BTBD3 C3 C5AR1
CAMK2N1 CAPNS1 CCDC88A CCK CCN1 CCN2 CD14 CD163 CD44 CD55 CDK6 CEACAM6 CEACAM8 CEBPG CFD CFTR CHMP1B CHMP4A CHN1 CHP1 COG5 COL11A1 COL1A2 COL3A1 COL5A1
COL5A2 COL6A3 COLEC12 COMMD3 CP CREG1 CTDSP2 CTSB CTSE CTSZ CTTN CUX1 CXCL8 DDAH2 DDIT3 DHRS3 DIRAS2 DNTT EFHD1 EGFL6 EIF4G1 EMP1 ENC1 ENO2 ERAP2
ETHE1 F13A1 FAM107A FAR2 FCER1G FCN1 FGG FN1 FOSB FPR1 FUCA1 FXYD3 FZD6 GABARAPL1 GADD45B GALNT12 GATA6 GCNT3 GDF15 GLUL GNA11 GOLIM4 GPA33 GPI GPRC5A
HEPH HMG20B HMOX1 HOXB6 HOXB7 HPCAL1 HSD11B2 HSP90AA1 HSPB1 IFI30 IFI6 IFITM1 IGF2BP3 IGFBP5 IMPA2 ISYNA1 ITGA6 ITGB5 KLF7 KLHL24 KRT17 KRT19 KRT20 LAMA5 LDB2
LEF1 LETMD1 LGALS2 LGALS3 LGALS9 LTBP1 LYZ MAFB MAGEA3 MAGEA6 MECOM METRN MGST3 MID1 MINDY1 MMP11 MMP19 MMP9 MT1F MT1G MT1H MT1HL1 MT1M MT2A MUC1
MUC5B MX2 MYOF NBPF10 NMD3 NNMT NOTCH3 NR2F6 NRGN NRXN2 NTS NUDT11 NUPR1 ORAI2 OXA1L P2RX4 P2RX5 PARP12 PELI2 PI4KA PIN1 PIP4K2C PLEKHA1 PLXNA1 PLXNB1
PLXNB2 PRAME PRKAA1 PRSS21 RAB25 RAI14 RARRES1 RBM15B RCAN1 RETSAT RFC4 RGS13 RGS4 RIN2 RNASET2 S100A10 S100A12 S100A8 S100A9 S100P SAT1 SCAMP1 SCGB1D2 SCGB2A2 SELENOP
SELL SERPINA1 SERPINA3 SIDT2 SLC16A1 SLC1A1 SLC1A3 SLC25A1 SLC2A5 SLC6A8 SLC7A11 SLPI SMCHD1 SMOX SMYD2 SRC STX1A SULT1A1 SYT17 TAGLN TBC1D1 TCEA2 TCN1 TEX10 TFF3
TFRC TLR4 TMEM106C TMPRSS2 TNFRSF21 TNFSF10 TNNT1 TPM4 TPSB2 TRH TRIM2 TRPM4 TSC22D1 TSPAN1 TSPAN4 TSPAN7 TTC3 VAMP3 VEGFA VNN1 XAF1 YME1L1 ZNF277 ZNF586
